Gene list: ITGA11
Species: Homo sapiens
Database: Harmonizome dataset LINCS L1000 CMAP CRISPR Knockout Consensus Signatures
Description: integrin, alpha 11. This gene encodes an alpha integrin. Integrins are heterodimeric integral membrane proteins composed of an alpha chain and a beta chain. This protein contains an I domain, is expressed in muscle tissue, dimerizes with beta 1 integrin in vitro, and appears to bind collagen in this form. Therefore, the protein may be involved in attaching muscle tissue to the extracellular matrix. Alternative transcriptional splice variants have been found for this gene, but their biological validity is not determined. [provided by RefSeq, Jul 2008] (NCBI Entrez Gene Database, 22801)
Link: https://ncbi.nlm.nih.gov/gene/22801
Set type: gene perturbation
Association: gene-gene associations by differential expression of gene A following perturbation of gene B
Measurement: gene expression by L1000 assay

Increased expression (250):
FABP4, EIF1AY, IFI27, ATF3, TM4SF1, AKR1B10, MGP, FOSB, TNFSF10, PLA2G2A, RRAGA, KDM5D, KRT19, ACKR3, PTK2, SERPINB5, FABP5, KRT13, RPS4Y1, FCGBP, SPARCL1, AREG, CADM1, ITIH5, AQP1,
FABP7, EMP1, LHFPL6, CEACAM1, GNAS, HBB, TSPAN7, CPE, RGCC, TFPI, COL15A1, CXCL8, CD93, ADIRF, CLEC3B, CRK, FHL1, KRT17, KLF4, MTUS1, DEFB1, ADAMTS1, TIMP3, SLC12A2, SYNM,
ISG20, CRYAB, LSM5, NFIB, TACSTD2, TSPAN8, IGFBP5, CLTB, CLIC5, NRN1, RNASET2, JAG1, DUSP5, PROM1, ADGRG6, IFIT3, IFI6, MATN2, ABLIM1, GRAMD2B, LIF, IFI16, MX1, SFRP1, WSB2,
TCIM, PTGER4, NTRK2, PLLP, ADD3, ISG15, CYP26B1, CEACAM5, FAM171A1, RARRES1, ZKSCAN1, LMO2, AKAP12, PSCA, APOLD1, IL17RB, FXYD3, MXRA5, ALDH1A3, SIK1, KANK1, RASSF2, CX3CL1, DKK1, EDN3,
CFD, TENT5A, HSPB8, SORD, RELN, PCSK5, OAT, ARHGEF12, COG7, EGFL6, PHLDA1, LAMA3, GPX3, GJA1, PDLIM4, IL1RN, SOX4, GRK5, TMT1A, SPRR3, SLC22A5, GPX2, BTBD3, GREB1, IFI44,
MID1, C1S, TRIM22, PLIN2, SPARC, RSAD2, LGALS13, NAB1, COBL, PPARG, TRIM29, STK17A, CLCA4, P2RY14, H2BC5, DYNLL1, COL9A3, RNF167, CARMIL1, RNF128, ANXA3, PAPSS2, H1-2, SLC6A14, CCNA2,
MX2, SP110, ADAMTS5, CYP1A1, FGFR1, MFAP5, PLVAP, KLF6, SOWAHC, CD99, KRT15, ME2, THBD, VCL, VEGFD, FGFBP1, MXI1, SEMA5A, H2AC6, RCAN1, TMEM100, OAS1, CAV1, TSC22D1, COG5,
TSPYL5, GRIA2, MME, PRPS2, LAMB3, PHACTR4, GABARAPL1, ACTA2, MT1E, CRNN, IGFBP6, S100A2, NDRG2, CAV2, CD34, KRT14, FGF13, TGFBR3, CYB5R2, IFNGR1, SCRG1, MCAM, PRAME, KRT5, CSRP2,
REG1A, JAM2, GSTM3, ELF1, GCNT3, TNXB, IL6, TMPRSS11E, MVP, C14orf132, SORBS1, CDC42SE1, DST, GABRP, SRPX, KIAA0040, LY6D, EGR2, IFITM1, SOX9, GLTP, DSC2, SERPINA5, MT2A, SLC24A3,
CCNG1, NEBL, CHEK2, MYBPC1, SKAP2, SAMD9, EHD3, IFI44L, CDH1, GPM6B, PIGP, KLK10, FEZ2, ARFIP2, ADH1B, FHL2, CST3, KIF3B, RND3, ZMAT3, STK39, GRB7, ASAP1, CLIC1, TSC22D2

Decreased expression (249):
SSBP2, SMC1A, AKAP8, CHI3L1, GLOD4, NVL, S100A12, LTF, S100A9, DPYD, DAPK1, CA12, FCN1, RXRA, S100A8, STUB1, CDC20, CXCL9, PRG2, TIMM22, ENO2, XIC, SLC3A1, SAMSN1, HOXB6,
ALDH2, JCHAIN, FTH1, FKBP11, PPBP, MZB1, CLC, CD4, POLG2, BGN, CDC42EP3, STXBP2, ENC1, HERPUD1, TXNIP, GRB14, LRRC15, TLN1, NTS, MMP9, CYBB, HOXC10, WT1, AKR1B1, MFAP2,
PDGFC, MEIS2, FBN2, TLR4, CEBPA, TGFB3, RNASE2, AZU1, SLC39A8, FPR3, RCBTB2, LSM4, FBXW2, LST1, NPR3, LMNB2, INSIG1, RRS1, POLE2, NINJ2, SF3A2, PAK1, ELANE, TXNDC9, CALR,
TDO2, LDOC1, ZBTB18, SLC25A14, CCR2, IL7R, DCLK1, CD8A, CNPY3, PLK1, TOX3, FASN, HMGN5, SULF1, TWIST1, HMG20B, CD14, RGS4, DSE, FCER1A, HTRA1, ZNF580, USP48, ELP1, VCAM1,
TRIM13, FCGR2B, ANO3, DEPTOR, MICAL2, FBP1, MS4A1, NRGN, MRM3, CKS2, TMPRSS4, DMXL2, MAZ, AMIGO2, TGFB1, SHISAL1, GPR88, CD44, LMO3, HMGB2, AEBP1, TNFRSF17, TRIM37, AGRN, HAUS3,
CENPT, GNAO1, NADK, NELL2, GPX4, ITGA2B, TEX30, LUC7L3, NFATC3, RHOB, ZBTB38, JMJD6, FAM120A, IL2RB, NECTIN3, BPHL, TLK2, SLC7A7, PLBD1, SRC, NR1D2, MAP7, TACC3, SMG7, MICU2,
CTSG, EIF1AX, BCOR, DDX39A, STAG2, HBD, C6, COMP, EFHC2, PAWR, THY1, CXCL13, NXN, NEK2, SAXO6, IFNAR1, CHST1, LGSN, CD52, PLAAT4, ITGAM, HOXB2, PMPCA, NUDT11, SUV39H1,
FOXM1, CFP, PPM1B, TTC38, ATP8A1, NPTX2, MCUB, CD1D, ESR1, POU2AF1, SUN1, ACSL1, ZFP36L1, CD38, SLIT2, TARDBP, IFT122, GAS1, ARHGAP22, COPE, VAMP2, CD1E, DLEU1, KPNA2, ABCE1,
THBS1, MYBL1, KCNE4, PRPF4, TUBB4B, FAM13A, RAD21, SQSTM1, PTBP1, JPT2, PTMS, FCER1G, SNAPC4, BCL2, VCPKMT, SAC3D1, CRYM, NAV3, MS4A3, PASK, PTPN13, DOCK10, SNX7, IPO9, LRRC47,
INHBA, PCF11, FRS2, SLC35D1, CCR7, CSF2RB, FEN1, RERE, ENTR1, POLR2E, STAT4, PMF1, EMX2, GPRASP1, ZNF574, FAM50B, EREG, SLC27A5, TIPRL, METTL3, NFE2, CKAP2, TIMM13, NPY
